# Imiquimod (hydrochloride)_hTERT-HPNE

Organism: Homo sapiens
Source: Harmonizome dataset Tahoe Therapeutics Tahoe 100M Perturbation Atlas
Set type: drug perturbation
Association: gene-drug perturbation associations by differential expression of gene following drug perturbation
Measurement: gene expression by RNA-seq

Imiquimod (hydrochloride) perturbation in hTERT-HPNE cell line (Tahoe Therapeutics)

Increased expression (100):
STC1 SOD2 MYH9 PDE4D ARHGAP21 NAV2 EEF2 APOLD1 RPL3 ELL2 FNDC3B SLC6A6 CHD1 COG6 SMAD3 SPAG9 ZFC3H1 FLNA MKI67 DSCAM NGLY1 CAMTA1 TNPO1 MSI2 SMOX
SLC2A3 HIF1A PJA2 ARRDC3 NCKAP1 DUSP10 GALNT2 LMO7 HSP90AB1 LCORL HSPA8 KDM6A TNIP1 DHFR ADAMTS16 ATP2B1 TRPC4 ARHGEF12 USP3 NAA16 SEC23A TM4SF1 ELF2 ENTPD7 PCBP2
REV3L RPL4 CENPF MARCHF6 ABCA5 RNMT ETS1 PTEN TTC3 UBAP2L TOP2A FAM13A CKAP5 GOLGA4 UBE2G1 SRP54 FBXW7 WAC SP3 NUMA1 CKAP2 CLINT1 OGA CPEB2 CTNND1
ZNF451 AMPD3 APAF1 GOLGA2 PRKCSH DSE EEF1A1 STT3A KDM3A TMEM39A COG3 HNRNPA1 PDXDC1 ACBD3 NUP58 EPS8 NCEH1 NBAS IRAK2 CNOT2 RNF145 IFIT1 NR4A3 ARFGAP1 CDK17

Decreased expression (100):
- VIM (vimentin)
- FN1 (fibronectin 1)
- COL6A3 (collagen type VI alpha 3 chain)
- NALF1 (NALCN channel auxiliary factor 1)
- PRKG1 (protein kinase cGMP-dependent 1)
- COL1A1 (collagen type I alpha 1 chain)
- AKAP12 (A-kinase anchoring protein 12)
- SERPINE1 (serpin family E member 1)
- COL1A2 (collagen type I alpha 2 chain)
- HMGA2 (high mobility group AT-hook 2)
- HSP90B1 (heat shock protein 90 beta family member 1)
- INHBA (inhibin subunit beta A)
- ADAMTS6 (ADAM metallopeptidase with thrombospondin type 1 motif 6)
- MYO10 (myosin X)
- PAPPA (pappalysin 1)
- SPARC (secreted protein acidic and cysteine rich)
- HLA-B (major histocompatibility complex, class I, B)
- HSPA5 (heat shock protein family A (Hsp70) member 5)
- GAPDH (glyceraldehyde-3-phosphate dehydrogenase)
- EMP1 (epithelial membrane protein 1)
- ADAMTS12 (ADAM metallopeptidase with thrombospondin type 1 motif 12)
- TMSB10 (thymosin beta 10)
- COL6A2 (collagen type VI alpha 2 chain)
- ACTG1 (actin gamma 1)
- ASPH (aspartate beta-hydroxylase)
- LIMS1 (LIM zinc finger domain containing 1)
- RAI14 (retinoic acid induced 14)
- TIMP1 (TIMP metallopeptidase inhibitor 1)
- FBN1 (fibrillin 1)
- COL6A1 (collagen type VI alpha 1 chain)
- PITPNC1 (phosphatidylinositol transfer protein cytoplasmic 1)
- TGFBI (transforming growth factor beta induced)
- ADGRB3 (adhesion G protein-coupled receptor B3)
- FRMD4A (FERM domain containing 4A)
- TPT1 (tumor protein, translationally-controlled 1)
- RPS6 (ribosomal protein S6)
- NAV1 (neuron navigator 1)
- PDE3A (phosphodiesterase 3A)
- OXR1 (oxidation resistance 1)
- MMP1 (matrix metallopeptidase 1)
- GLIS3 (GLIS family zinc finger 3)
- AHNAK (AHNAK nucleoprotein)
- CXCL8 (C-X-C motif chemokine ligand 8)
- CDH13 (cadherin 13)
- DCBLD2 (discoidin, CUB and LCCL domain containing 2)
- CAVIN1 (caveolae associated protein 1)
- GREM1 (gremlin 1, DAN family BMP antagonist)
- LTBP1 (latent transforming growth factor beta binding protein 1)
- B2M (beta-2-microglobulin)
- TPM4 (tropomyosin 4)
- KIAA1549L (KIAA1549 like)
- COL3A1 (collagen type III alpha 1 chain)
- UACA (uveal autoantigen with coiled-coil domains and ankyrin repeats)
- P4HB (prolyl 4-hydroxylase subunit beta)
- SEMA5A (semaphorin 5A)
- CLMP (CXADR like cell adhesion molecule)
- RPLP1 (ribosomal protein lateral stalk subunit P1)
- KCNMA1 (potassium calcium-activated channel subfamily M alpha 1)
- ABI3BP (ABI family member 3 binding protein)
- DIAPH2 (diaphanous related formin 2)
- MARCKS (myristoylated alanine rich protein kinase C substrate)
- PRSS23 (serine protease 23)
- CD44 (CD44 molecule (IN blood group))
- CALD1 (caldesmon 1)
- LRRFIP1 (LRR binding FLII interacting protein 1)
- MED13L (mediator complex subunit 13L)
- CANX (calnexin)
- SEPTIN11 (septin 11)
- CALR (calreticulin)
- PRR16 (proline rich 16)
- EXT1 (exostosin glycosyltransferase 1)
- HLA-A (major histocompatibility complex, class I, A)
- AGAP1 (ArfGAP with GTPase domain, ankyrin repeat and PH domain 1)
- SASH1 (SAM and SH3 domain containing 1)
- PRRX1 (paired related homeobox 1)
- RPL34 (ribosomal protein L34)
- ITPR1 (inositol 1,4,5-trisphosphate receptor type 1)
- VCAN (versican)
- SLIT2 (slit guidance ligand 2)
- RPS8 (ribosomal protein S8)
- POTEF (POTE ankyrin domain family member F)
- FTL (ferritin light chain)
- MMAB (metabolism of cobalamin associated B)
- TMEM165 (transmembrane protein 165)
- MAP1B (microtubule associated protein 1B)
- PLOD2 (procollagen-lysine,2-oxoglutarate 5-dioxygenase 2)
- CAV1 (caveolin 1)
- MAP4 (microtubule associated protein 4)
- IER3 (immediate early response 3)
- FOXP1 (forkhead box P1)
- WSB1 (WD repeat and SOCS box containing 1)
- DST (dystonin)
- SMURF2 (SMAD specific E3 ubiquitin protein ligase 2)
- ABL2 (ABL proto-oncogene 2, non-receptor tyrosine kinase)
- ARHGAP22 (Rho GTPase activating protein 22)
- FRMD6 (FERM domain containing 6)
- UBE2E2 (ubiquitin conjugating enzyme E2 E2)
- ZEB1 (zinc finger E-box binding homeobox 1)
- LYST (lysosomal trafficking regulator)
- TIMP2 (TIMP metallopeptidase inhibitor 2)
